# BRD-K49865102_PD-0325901_A375_24_h_0.04_um

Organism: Homo sapiens
Source: Harmonizome dataset LINCS L1000 CMAP Signatures of Differentially Expressed Genes for Small Molecules
Set type: small molecule perturbation
Association: gene-small molecule associations by differential expression of gene following small molecule perturbation
Measurement: gene expression by L1000 assay

Increased expression (485):
CRABP2, CRISP3, TPM2, CDKN1B, ALDH1A1, CFB, H2AC6, RBP1, CEACAM6, TCTA, PJA2, PALLD, CENPE, HMGCL, PDZK1IP1, GPX4, DDX60, TMEM134, DAPK1, CAP2, SLC35E2B, LAMP2, GPX3, H2BC12, BTG1,
SYT11, ABLIM1, PYGL, ATP10B, KRT19, ITGAV, TXNIP, NNT, AHNAK2, DCN, ERBB3, IL32, COL18A1, ABAT, CCNG1, HNMT, ANXA9, CRYAB, TMT1A, ORAI3, PIK3C2B, SULT1A2, RPL37A, SREBF1, MMP11,
SCAND1, GPM6A, WSB1, ANO10, TOX, MTMR11, SHTN1, SMARCD3, PBXIP1, EFNA1, HOOK2, ME2, CLIP3, SLC2A10, PRAF2, FDXR, MXRA7, MVP, UBA7, PYCARD, TNS3, PRUNE2, CITED2, LTBP3, DAG1,
AAMDC, GAS1, GPC4, RETREG1, WASHC3, SECISBP2L, RPS27L, CNN3, TUBA1A, ACTA2, BEX1, PFN2, CA12, IGFBP2, SLC6A8, CCDC92, XIST, SPON2, HCFC1R1, GUSBP3, RPS4Y1, PLSCR3, ZCCHC24, LAMB2, MXRA5,
DES, CD14, GPRC5B, MAF, IDE, SNAI2, MAN2A1, PDLIM4, PHF21A, ACKR3, SDHC, HMGCR, HBP1, SV2C, OLFML2A, AOPEP, TRIM22, CDKN1C, REEP1, WFDC1, PDZRN3, CLIC3, GSTP1, ITGB4, DARS1,
SPATA20, PIR, SSPN, CIRBP, MEF2C, SCGB2A1, S100P, HPGD, DDR2, ALDH6A1, FGFR3, CLCN3, HLA-E, OSBPL9, DDX17, SFRP4, DPYSL3, PBX1, GATA6, GSTA4, NPEPL1, C1RL, LXN, PDLIM1, TSPYL4,
SLC67A1, RRAD, ARMCX2, FBLN5, CLU, SORBS1, DENND2B, CMC4, ST6GAL1, VAT1, BTBD3, PDGFD, ZMAT3, SH3BGRL, GSTA1, TAX1BP3, LCN2, PLPP1, SSBP2, SELENBP1, WDR13, MDK, GALC, H1-0, SERPINB9,
PLAGL1, RABAC1, STAP2, TMED10, SEMA3B, QPRT, DST, PEG3, SULT1C2, PDCD4, PRSS23, SST, CDH11, CBLB, GBP2, C1R, FOXO4, PLCB4, ATP5MC2, PTP4A3, BEX4, AHNAK, FOLR1, SCNN1A, TMEM47,
MAPT, C3, ELP1, SCD, DDR1, PDGFC, WBP1L, PGAP3, TST, ID4, RARRES2, BBLN, H1-2, AGT, DDX3Y, AMOTL2, CDK19, CAPN3, H2BC12L, ADD3, ATP2B4, SLPI, PDCD6, SULT1A1, SOX2,
RARRES1, PLP1, NEAT1, METRN, NBR1, ARMCX6, ST6GALNAC2, BST2, APOD, FOSB, STAT3, DNAJB2, SLC39A6, ARID5B, PNMA1, TPD52L1, ERBB4, NR2F2, KRT15, ATP6V0E1, MYLK, ALDH3B1, UCHL1, SELENOW, CYP4B1,
PIK3R1, CALCOCO1, LYPD1, TPGS2, DMAC2L, SPAG4, PRDX2, DCT, TNNC1, TRIM2, ROGDI, IRF9, WIF1, CEACAM5, TGFBR3, IGFBP5, ZFP36, CFI, PHYH, CCNG2, COL4A5, DGLUCY, TMEM59, TAGLN, H1-10,
COX5B, VGLL4, PPIC, SERF2, IFI6, ATP1B1, CAPN1, PNN, HSPB3, CCND2, ITPRID2, APOBEC3G, AQP1, DBI, PLXNB1, HMG20B, JUN, TM7SF2, WDTC1, RNASE1, CCPG1, PLAAT4, FOSL2, ANXA4, NDUFA2,
YPEL5, MUC1, BCL6, SOX9, NMRK1, MT1X, CSRP1, TPP1, DHRS1, SLC3A1, IMPDH2, TRIP6, NDRG2, RHOQ, EGFL6, KLHL24, MAGED1, IFITM2, MAOB, H2BC5, WLS, PRAME, SUCLG2, GPM6B, ALDOC,
TMEM35A, PSME1, MINDY1, HSPA2, DUSP1, ERBB2, UCP2, BBS1, FLRT2, MTSS1, DECR1, COL5A1, VCL, MSRB2, TAF10, CNN1, TMEM135, ALDH2, CKB, CP, CPQ, ATP1A2, WDR45, RHOBTB3, PROS1,
LOC100272216, RRP12, ARL6IP5, JUP, NOTCH1, EPHA3, SELENOP, TGM1, KRT6A, NRCAM, PLEKHB1, LIMK2, ELOB, NUPR1, NHERF1, NSG1, RPS11, TNS1, CFD, SCGB1D2, PTN, BDH2, POLD4, TMOD1, VPS13B,
HMOX1, ANK3, TRAPPC6A, LMBRD1, NR4A2, WIPI1, GOLGA8B, ASS1, ATF3, DDB2, ATP9A, RASSF2, HSPG2, SCRG1, GJA1, ZSCAN31, FEZ1, CYBA, ZIC1, TNNT1, CYFIP2, IFITM1, OPTN, C11orf71, FADS3,
OSR2, AKR1C3, SERPINE1, PLA2G2A, CTSH, MATN2, SOX4, MEIS1, DKK3, EFEMP1, SERPINF1, EPHX1, NPC2, NME3, FXYD3, IGFBP6, IFI35, PIK3IP1, UQCRQ, PTGS1, VPS28, 1060P11.3, CEBPD, MXI1, GOLPH3L,
GOLGA8H, TDRD7, CD200, MYO6, TCN1, ITM2C, SYNE2, SERPINB3, F13A1, OLFM4, DAB2, FADS1, ABHD4, TTC3, WFDC2, SCGB1A1, KRT14, C1S, C14orf132, HIGD2A, CPA3, IDUA, NEU1, MAGED2, CCN3,
TSPAN31, CADM1, BABAM2, CRIP1, NFKBIA, LANCL1, COL21A1, S100A4, ASPN, NFIL3, ADIRF, HMGN3, COL1A1, VAV3, GSTT1, ANGPTL2, GABARAP, NIPSNAP1, GATM, FBLN1, PGGHG, MN1, JUND, COL14A1, PNRC1,
GSN, ABCG1, TNFSF10, TTC39A, ABCA8, BTG2, NCAM1, IDH1, MAP1B, RGS1

Decreased expression (372):
AREG, NT5E, PRPF4, KCTD12, FGL2, MRTO4, EREG, DBF4, TMPO, CDC45, TFRC, TGFA, MMP1, S100A8, MCM10, MTCL1, NOL11, STC1, SMCO4, HMGB2, BUB1B, LMNB2, TMEM70, KIF23, NOP16,
HOPX, NUP58, S100A9, DUSP4, BZW1, TMEM204, RAN, MYC, GABBR2, UAP1, ETV5, GINS3, LAMP5, PAICS, TPX2, ASF1B, ARHGAP29, MOK, KRT18, RFWD3, THBS1, MCM4, GTPBP4, GZMB, TACSTD2,
RFC2, GLS, MKI67, MNDA, LYZ, ATAD2, ETV1, CCDC86, HSPH1, RAD51, CCNA2, PAX5, KIF18B, NEIL3, TGFBR2, TCFL5, DEK, MAP2K3, EFHD2, POLE2, UBE2S, UGCG, YRDC, GALNT14, RCC1,
SNX10, MYBL2, NR1H2, UBE2C, DLGAP5, BRCA1, BOP1, KRT7, IL7R, TCL1A, PACSIN3, CHEK1, HSD17B11, IGFBP7, EPHA2, TUBG1, NRGN, SHCBP1, MAFF, NBL1, DPT, TSPYL5, LPL, MSH2, ESPL1,
IER3, DLC1, KIF14, SFRP1, PLK1, CENPA, KIF15, AK4, PCOLCE2, STK17A, ANO1, SOX11, ZNF331, CCND1, CHEK2, FOSL1, EIF5A, CST7, PHLDA1, PLEKHJ1, PPAT, MAK16, TLR4, WSB2, FABP5,
SMAGP, CXCL1, LRRFIP1, RRM2, NFE2L3, CENPU, DNMBP, MCM3, ECT2, CDC6, CEP55, PPARG, PLAUR, NUP88, COL4A2, ORC6, FEN1, ITGB5, COL4A1, CSE1L, MYBL1, CDC20, GTSE1, POLR1G, ADGRL2,
CD36, AURKB, BCAT1, CHORDC1, BCL2A1, TRIP13, DCLRE1C, ANXA3, SPRY4, DTL, CPVL, MYO10, EIF1AX, CAB39, BAG3, CCNE2, BIRC2, TESC, LRP8, FOXM1, HJURP, GEM, SMURF2, PTGES3, P2RX5,
TFF3, SLCO4A1, SCML1, PPIF, CDK1, CEMIP2, SH2B3, EGFR, TSR1, SPRY2, SERPINB2, USP1, DSCC1, TIPIN, SPIB, CST1, IL1R2, HSPA1A, ELK3, ARHGDIA, DNAJA1, TSPAN8, IGL, CKS1B, SPRED2,
ENC1, GINS1, PNP, IGHM, COL13A1, HMGB1, EIF4EBP1, MICAL2, RACGAP1, PFKP, RGS4, UPP1, GCLM, PGAM1, FANCI, TPM4, RANBP1, STX1A, GZMK, KIT, AQP3, TACC3, NOLC1, SDC2, TMEM158,
CCND3, TMEM97, CDCA4, NET1, HSPD1, DUSP6, MCM2, HBEGF, FCN1, YKT6, RFC3, TFPI2, EXO1, SUV39H1, ENOPH1, MICB, HELLS, H2AZ1, MYO1B, MTHFD2, HMGA1, EGR3, DNAJC9, CDC25A, HSP90AB1,
ASPM, LEF1, C6orf62, UCK2, TYMS, AURKA, ACSL1, H2BC8, AUTS2, ENO1, MAD2L1, HSPA8, PHLDA2, RRS1, DUSP5, SLC20A1, PMAIP1, VRK1, CCNF, TRAC, NCAPD3, MLLT11, SRSF7, HSPA14, MELK,
ABCE1, BASP1, TYRP1, HMGA2, NFIB, FN1, IGF2BP3, KIF11, PUS7, NOP56, SLC39A8, TAF1A, ORC1, TNFRSF11B, ANXA1, MCUR1, SNRPA1, APOBEC3B, NCAPG, IGFBP3, SINHCAF, RAD51AP1, EEF1E1, CD24, POSTN,
CA1, GPRC5A, SEPHS1, SLC16A3, DKC1, AMD1, ETV4, SRM, TOP2A, TSPAN5, RAD51C, APLP2, NAE1, ZMYM2, INHBA, RTN1, CSTA, HNRNPAB, MYBPC1, ZWINT, PLPBP, TACC2, PRC1, NUP62, RRM1,
DKK1, F2RL1, MCM7, MGLL, PCLAF, FKBP11, PBK, NGRN, HES1, IL2RG, GAL, BIRC5, GRWD1, SPC25, COTL1, CDCA3, SLC43A3, GUCY1A1, ODC1, GINS2, SNRPB, ALDH1A3, AZGP1, SMC4, CBFB,
PA2G4, HPRT1, HSP90AA1, CENPN, ANP32E, PPRC1, MCM6, EIF3B, GCH1, SYNCRIP, DDX21, CCT5, CDK2, EIF4E, CSGALNACT1, CYP1B1, TM4SF1, NETO2, POLR3K, CDCA8, SPTAN1, DUSP2
